Organism: Mus musculus
Source: Enrichr library RNAseq Automatic GEO Signatures Mouse
Set type: genes differentially expressed between conditions of a GEO RNA-seq study

Up-regulated or higher (250):
2610042L04Rik, 4931429L15Rik, Abca1, Abca9, Abcc3, Acp2, Adamts16, Adamts1, Adap2, Adrb2, Aif1, Ang, Ank2, Apbb2, Arhgap5, Asph, Atp8a2, B3galt5, Bank1, Basp1, Bcl2a1b, Bco2, Bhlhe41, Bin1, Blnk,
Bmp2k, Btg2, C1qa, C3ar1, Cadm1, Camk1, Capn3, Ccnd1, Ccr5, Cd164, Cd33, Cd81, Cd86, Cd9, Cdk15, Cdk5r1, Cfh, Chd7, Chst10, Ckb, Cmklr1, Col15a1, Col27a1, Csf1r, Csmd3,
Cst3, Ctnnal1, Ctsd, Ctsl, Cttnbp2nl, Cx3cr1, Czib, Ddx5, Dennd4a, Dock4, Dock9, Dst, Dusp6, Dytn, Egr1, Elmo1, Enc1, Entpd1, Epb41l2, Etv5, Eya4, F11r, Fads1, Fam135a, Fat3,
Fcrl2, Fmnl2, Frmd4a, Frmd4b, Fscn1, Gfm2, Glul, Gm10409, Gm11652, Gm18186, Gm3020, Gm3164, Gm3194, Gm3383, Gm3468, Gm3636, Gm43213, Gm43720, Golm1, Gpr155, Gpr165, Gpr34, Gpr84, Gtf2h2, H2-Ob,
H2bc6, H4c16, Havcr2, Herc2, Hexb, Hpgds, Hspa5, Ier5, Ifitm10, Il1a, Il1rl2, Il21r, Inpp4b, Ints6l, Itga6, Itga9, Itgav, Itgb5, Ivns1abp, Jam2, Jun, Kitl, Klf12, Krabd3, Lacc1,
Lair1, Large1, Lgmn, Lhfpl2, Lpcat2, Lrrc3, Maf, Maml2, Man1a2, Marcks, Med12l, Mef2c, Mertk, Mgat4a, Mims1, Mlxipl, Mtcl2, Mvb12b, Mylip, Nav3, Nbea, Nek6, Nlrp1c-ps, Npnt, Nrip1,
Olfml3, Ophn1, P2ry12, P2ry13, P3h2, Pag1, Pcdhgb2, Pcdhgb5, Pde3b, Pdk1, Phyhd1, Picalm, Pld1, Plxdc2, Plxna4, Pmepa1, Ppp1r9a, Prmt2ip, Pros1, Ptgs1, Ptprm, Pmp22, Qki, Rab3il1, Rab6b,
Rabepk, Rapgef5, Rasal2, Rasal3, Rasgrp3, Retreg1, Rgs1, Rgs10, Rhob, Rhoh, Rnase4, Rnf216, Rptor, Rtn4rl1, Sall1, Sall3, Scoc, Selenop, Selplg, Serpine2, Sgce, Sgk1, Siglech, Ski, Skil,
Slc12a2, Slc1a3, Slco2b1, Smo, Snn, Socs3, Sox4, Spaca6, Sparc, Spart, Spata13, Srgap2, Ssh2, St3gal5, St3gal6, St6gal1, Stab1, Syngap1, Tanc2, Tcf7l2, Tcim, Tgfa, Tgfbr1, Tgfbr2, Timp2,
Tjp1, Tlr3, Tmc7, Tmcc3, Tmem100, Tmem135, Tmem254, Tmem64, Tom1l1, Tpbgl, Tppp, Trem2, Trim2, Tspan7, Ttc39b, Tubgcp5, Ulk2, Usp2, Yes1, Zbtb4, Zeb1, Zfp36l1, Zfp532, Zfp697, Zfp90

Down-regulated or lower (250):
Lyst, Anxa2, Lig1, Svil, Prkab2, Trps1, Nrg1, Hipk1, Arhgap23, Prkx, Kif15, Atp5mg, Tgfbi, Atg3, Knl1, Lmnb1, Add3, Dnmt1, Nsa2, Krt80, Agtpbp1, Mapkapk3, Tusc1, Wfdc17, Gas2l3,
Lsp1, Mcemp1, Ywhaz, Lbr, Dbi, Rnf213, Ceacam1, Cit, Atp6v1a, Utrn, Pygl, Kpna2, H2az1, Spn, Dazap2, Megf9, Fosl2, Sirpb1b, Msantd3, Anln, Ccl9, Ece1, Sele, C1galt1c1, Napsa,
Iqgap2, Mmp8, C3, Psma7, Kif11, Cd47, Polr1d, Cybb, Krr1, Rbms1, Ezh2, Ifi30, Anp32b, Slc35c1, Gm7809, Atp1a3, Rpl31, Plekhg1, Gsr, F10, Hnrnpul2, Myo5a, Rgs18, Rpl13a, Anp32e,
Neil3, Syne2, Rell1, Nin, Ccr2, Stxbp6, Lyz2, Pdlim1, Rad21, Mtrnr2l7, Sntb1, Tln1, Ifitm6, Slfn2, Rap2b, C2cd5, Hat1, G6pdx, Mcm6, Nxpe4, Atp6v1b2, Mgst1, mt-Co3, Cxcr4, Smc1a,
Foxn2, Cenpa, Sulf2, Gvin3, Gda, Pitpna, Pabpc1, Dock5, Slfn1, Rasgrp2, Xdh, Slfn5, Ms4a8a, H3f3a, Rpl17, Dnajc9, Sptbn1, Apaf1, Ctdsp1, Itgal, Diaph1, Cnn2, Rps23, Wdhd1, Kif4,
Gm13237, Sp100, Pola1, Septin9, Bex6, Plcb1, Atp8b4, Gpx1, Cd93, Gpr141, Serp1, Cfl1, Vcl, Hmgb2, Fam107b, Serpinb10, Mis18bp1, Actr3, Oas3, Arhgap26, Chil3, Dek, Ankle1, Cpt1a, Sema4a,
Top2a, S100a6, Pfkp, Gm5931, Atad2, Ttk, Ube2l3, Smpdl3a, Dgkg, Rps6, Ccdc88c, Rps11, Clec7a, Hp, Iqgap1, Tmsb10, Ifi47, Ccl6, Olfm1, Capn2, Ahnak, Flna, Emb, Btla, Ccdc125,
Diaph3, Aldh2, Uhrf1, Gapdh, Gapt, Ndrg1, Net1, Stk24, Vim, Gas7, Tmpo, Nap1l1, Cytip, Slc25a24, Tpt1-ps3, Calm1, Sod1, Cd300lg, Kctd20, Clec4a1, Ifitm2, Ldlrad3, Hdgf, Lilrb4a, Rassf3,
Me2, Igsf6, Tiam1, Gria3, Gyg1, Smc2, Kif20b, Mpp1, Sub1, Ptpn7, Msrb1, Anxa5, Cd44, Klf13, Calm3, Ms4a6c, Usp1, Niban1, Cenpf, Fgr, Fn1, Mob3b, Mcm4, Apon, Miga1, Ly6c2,
E2f8, F13a1, Rpl4, Ptpn22, Rab44, Npm1, Ly6a2, Sell, Notch2, Pclaf, Rara, Cers6, Rnd3, Adgre5, Oasl2, Ifitm3, Dck, Gpr65, Stom, Stk38, Ifi209, Itga1, Ms4a4c, Ear2

Gene set: F11R Monocyte Prognostic Biomarker GSE46688 1
Study: GSE46688
